Set: CPC006 SKM1 6H-pp-110-22.2
Species: Homo sapiens
Database: Enrichr library LINCS L1000 Chem Pert
Set type: genes differentially expressed after treatment with a drug or compound
Resource: https://clue.io/

Up-regulated or higher (119):
- ABCA6 (ATP binding cassette subfamily A member 6)
- ABR (ABR activator of RhoGEF and GTPase)
- ACAA2 (acetyl-CoA acyltransferase 2)
- ACTB (actin beta)
- ADAM28 (ADAM metallopeptidase domain 28)
- ADAR (adenosine deaminase RNA specific)
- AICDA (activation induced cytidine deaminase)
- AK4 (adenylate kinase 4)
- ALB (albumin)
- ALDH18A1 (aldehyde dehydrogenase 18 family member A1)
- ALDH3A2 (aldehyde dehydrogenase 3 family member A2)
- ALPG (alkaline phosphatase, germ cell)
- ANGEL2 (angel homolog 2)
- AP3S2 (adaptor related protein complex 3 subunit sigma 2)
- APBB2 (amyloid beta precursor protein binding family B member 2)
- ART3 (ADP-ribosyltransferase 3 (inactive))
- ATP2B3 (ATPase plasma membrane Ca2+ transporting 3)
- ATP6V0A1 (ATPase H+ transporting V0 subunit a1)
- BCKDHB (branched chain keto acid dehydrogenase E1 subunit beta)
- BCKDK (branched chain keto acid dehydrogenase kinase)
- BCL10 (BCL10 immune signaling adaptor)
- BNIP3L (BCL2 interacting protein 3 like)
- CA4 (carbonic anhydrase 4)
- CACYBP (calcyclin binding protein)
- CAPN9 (calpain 9)
- CCND2 (cyclin D2)
- CDC14A (cell division cycle 14A)
- CDH3 (cadherin 3)
- CEP76 (centrosomal protein 76)
- CMAS (cytidine monophosphate N-acetylneuraminic acid synthetase)
- CNPY3 (canopy FGF signaling regulator 3)
- CPD (carboxypeptidase D)
- DAPK1 (death associated protein kinase 1)
- DAPK2 (death associated protein kinase 2)
- DAPK3 (death associated protein kinase 3)
- DKFZP434A062 (uncharacterized LOC26102)
- DNAJB2 (DnaJ heat shock protein family (Hsp40) member B2)
- DNAJC6 (DnaJ heat shock protein family (Hsp40) member C6)
- DNMT1 (DNA methyltransferase 1)
- DOCK6 (dedicator of cytokinesis 6)
- DPM3 (dolichyl-phosphate mannosyltransferase subunit 3, regulatory)
- DUT (deoxyuridine triphosphatase)
- EIF1AX (eukaryotic translation initiation factor 1A X-linked)
- ELK4 (ETS transcription factor ELK4)
- EXOSC4 (exosome component 4)
- FAH (fumarylacetoacetate hydrolase)
- FBXO7 (F-box protein 7)
- FBXO9 (F-box protein 9)
- FSD1 (fibronectin type III and SPRY domain containing 1)
- FTSJ1 (FtsJ RNA 2'-O-methyltransferase 1)
- GAPDH (glyceraldehyde-3-phosphate dehydrogenase)
- GNAI2 (G protein subunit alpha i2)
- HAVCR1 (hepatitis A virus cellular receptor 1)
- HDAC6 (histone deacetylase 6)
- HNRNPA3 (heterogeneous nuclear ribonucleoprotein A3)
- HNRNPR (heterogeneous nuclear ribonucleoprotein R)
- HSPG2 (heparan sulfate proteoglycan 2)
- HTR5A (5-hydroxytryptamine receptor 5A)
- HYAL4 (hyaluronidase 4)
- ICAM2 (intercellular adhesion molecule 2)
- IDH3B (isocitrate dehydrogenase (NAD(+)) 3 non-catalytic subunit beta)
- IDUA (alpha-L-iduronidase)
- IGF2BP2 (insulin like growth factor 2 mRNA binding protein 2)
- IMPDH1 (inosine monophosphate dehydrogenase 1)
- IRF5 (interferon regulatory factor 5)
- JPT2 (Jupiter microtubule associated homolog 2)
- JUN (Jun proto-oncogene, AP-1 transcription factor subunit)
- KBTBD11 (kelch repeat and BTB domain containing 11)
- KCND3 (potassium voltage-gated channel subfamily D member 3)
- KCNK5 (potassium two pore domain channel subfamily K member 5)
- KLF3-AS1 (KLF3 antisense RNA 1)
- LAMP2 (lysosome associated membrane protein 2)
- LMX1B (LIM homeobox transcription factor 1 beta)
- LSM14A (LSM14A mRNA processing body assembly factor)
- MLEC (malectin)
- MPZL1 (myelin protein zero like 1)
- NAV2 (neuron navigator 2)
- NCAPD2 (non-SMC condensin I complex subunit D2)
- NOS2 (nitric oxide synthase 2)
- NPRL3 (NPR3 like, GATOR1 complex subunit)
- NPY (neuropeptide Y)
- NR3C1 (nuclear receptor subfamily 3 group C member 1)
- NR4A3 (nuclear receptor subfamily 4 group A member 3)
- NRXN2 (neurexin 2)
- NUDT9 (nudix hydrolase 9)
- OGT (O-linked N-acetylglucosamine (GlcNAc) transferase)
- OXSM (3-oxoacyl-ACP synthase, mitochondrial)
- PDE4DIP (phosphodiesterase 4D interacting protein)
- PHKA1 (phosphorylase kinase regulatory subunit alpha 1)
- PKP3 (plakophilin 3)
- POLE2 (DNA polymerase epsilon 2, accessory subunit)
- PPFIBP2 (PPFIB scaffold protein 2)
- PPIA (peptidylprolyl isomerase A)
- PPP1CA (protein phosphatase 1 catalytic subunit alpha)
- PPP6R1 (protein phosphatase 6 regulatory subunit 1)
- PRAMEF11 (PRAME family member 11)
- PRDM10 (PR/SET domain 10)
- PRDM16 (PR/SET domain 16)
- PRPF18 (pre-mRNA processing factor 18)
- PRR14 (proline rich 14)
- PTGDR (prostaglandin D2 receptor)
- PTPN21 (protein tyrosine phosphatase non-receptor type 21)
- RBM6 (RNA binding motif protein 6)
- SFRP1 (secreted frizzled related protein 1)
- SIGLEC8 (sialic acid binding Ig like lectin 8)
- SKIC2 (SKI2 subunit of superkiller complex)
- SOS2 (SOS Ras/Rho guanine nucleotide exchange factor 2)
- SPICE1 (spindle and centriole associated protein 1)
- SYNRG (synergin gamma)
- SYTL2 (synaptotagmin like 2)
- TAF6 (TATA-box binding protein associated factor 6)
- TBC1D1 (TBC1 domain family member 1)
- TCF12 (transcription factor 12)
- TCF20 (transcription factor 20)
- TNK2 (tyrosine kinase non receptor 2)
- WASHC3 (WASH complex subunit 3)
- XK (X-linked Kx blood group antigen, Kell and VPS13A binding protein)
- YRDC (yrdC N6-threonylcarbamoyltransferase domain containing)
- ZNF768 (zinc finger protein 768)

Down-regulated or lower (64):
EXOC2, DNPH1, ENPP1, CDK2, C9, ATXN7L1, BCL2, HNRNPH2, CALM1, APOA1, CCL19, DNAJC22, BTC, CHI3L1, CPNE3, EPB41L1, APMAP, PTPRC, KIF14, E2F4, MICALL1, CRB1, TLR4, HADHB, H3C11,
QTGAL, FAS, CABIN1, ZNF451, SLC35F6, HPRT1, EEF1D, NOL7, ATRX, QTMAN, ABL1, CEBPE, IDH2, BLVRA, APEH, BCAT1, BMP1, POLG2, APBA1, DNAJC9, MTERF3, ZNF79, MELK, STAMBP, CEP57,
CDC14B, IL13RA1, CAPRIN2, HDGFL3, ECEL1, OR10J1, EPHA3, CPPED1, OXCT1, CDK10, TNIP1, AGL, CPNE6, BAHD1
